Organism: Homo sapiens
Source: Harmonizome dataset CM4AI KOLF21J CRISPRi Gene Perturbation Atlas
Set type: gene perturbation
Association: gene-gene perturbation associations by differential expression of gene A following perturbation of gene B
Measurement: gene expression by RNA-seq

Increased expression (208):
RHOJ, ABCC9, TNC, ASB12, UCN2, MUSK, ADH1C, PBOV1, PLXNB3, SLC39A6, SLC9C2, PAX8, RASSF10, AGTR1, SLC5A1, NPAP1, FAM167A, DNASE1L2, SLC35G5, LSM7, GLYAT, CCNB3, UNC45B, DNASE2, C11orf87,
DIO3, TAS2R13, TAS2R10, MPO, PTGS1, MYO1G, OVCH1, OIT3, MEIG1, LRRC56, RIMBP3C, ADGB, TRPV5, GUCY2D, OR13C3, GNAT1, TMEM72, CSNK1D, KCNE4, CD69, PSD2, LY6S, RHCG, SRGN, SPRR2B,
SPRR2F, FOXN4, SLC2A2, CATSPERH, MYEOV, TTR, GPR35, ROPN1B, GBP3, MSANTD7, DEFB109B, CIMAP1B, H2BW2, H2BW1, CFAP97D1, FYB1, EIF2S3B, PTH1R, DYNLRB2, HTR3C, TPTE, DNASE2B, ZNF638, C3orf80, ZSWIM2,
MAGEB3, PCDHB10, FOXD2, TANC1, GZMM, SLC9A2, TBX5, MS4A5, MSGN1, DLK2, MOV10L1, ASIC4, MFRP, EXOC3L4, PRR4, CREB3L3, LOX, ZSCAN4, DUOX2, LCN9, GML, WFDC6, TRADD, ALDH3B1, PCDHGA2,
MUCL1, CYSLTR1, CPSF4L, NOG, OR56A3, CEBPE, CEBPA, CLDN34, HSD17B13, AQP3, MOS, MUC17, BCO1, P2RX6, LGALS12, MYADML2, CASQ2, LAMB3, CCNA1, ZPBP, GJC2, SLC36A2, PSG8, SLC38A8, FBXO40,
SIRPD, GSTA5, DLX3, NT5C1A, RPAP2, SLC6A20, UBXN10, GALNTL5, ATP6V0D2, FCN1, ANKRD62, PRSS57, ZNF644, RAB7B, ACTR3C, TMPRSS12, FGF10, WFDC10A, RP1, DNAH8, ANGPTL5, ANXA8, BPIFC, NAT16, GALNT15,
C5orf46, TBPL2, EBF2, EBF1, EPX, IRX5, MNX1, LRCOL1, NGB, LOXL4, OR6C75, ZDHHC5, F11, ZNF146, SMG5, LGR4, CPED1, FRMPD4, FGF20, POLDIP3, STMN2, CERS5, TADA2A, RFESD, C12orf57,
STK32B, CD96, SCO2, RPS6KB2, PKD2, BNIP2, CHD1L, AXDND1, CHMP2A, VARS2, SERPING1, RNF7, GMEB1, PRDX3, NUP37, RNF103, CEP170, AGBL3, ATAD2, TMEM278, C16orf46, SNAPIN, CTCF, NANOGP8, HAS2,
COL21A1, SRPK2, MIGA2, SORL1, KLHL13, TSPAN12, SLIT2, CCNL2

Decreased expression (95):
SLC26A8 CRYGB FAM216B NMUR1 CFAP54 CYP3A4 SLC8A2 ZNF654 TMIGD2 TWIST1 GTSF1 TM6SF2 BRICD5 C8orf74 WIPI1 UST PLEKHG7 PRKAB2 OPRL1 THRSP CA9 LRRC10B FER1L6 COX7A1 PCDHGB1
INPP4B TNFRSF11B STAT3 LRRC26 VWA3A MRPL16 FMO2 CALR3 TAPBPL ANKRD53 MDFIC2 KLC3 SPMIP11 PSKH2 TRIM7 SAMD14 TSLP MROH5 GRAP APOBEC3H GIPR CAMTA2 PNLIPRP2 SUFU PLAC8
NMRK2 BBS12 KCNMB4 TWIST2 CFAP410 SMN1 CHFR FANCD2OS GAK PPM1J INTS12 RALYL SMIM38 MUC1 GET4 CYB561D1 CCT6B TCOF1 FKBP8 FRY RAP1GAP RLIG1 TOM1L1 TAF1B CEP20
ZC3H12C EPHA10 CYS1 MKRN2 KCND2 ALAD ENGASE CAB39 CDX4 PHLDA2 TINAGL1 MRPL49 PTAFR ACSM6 TCIRG1 BUB1B-PAK6 NENF CCDC22 VWA5B1 C1orf216

Gene list: TCEAL3
transcription elongation factor A (SII)-like 3. This gene encodes a member of the transcription elongation factor A (SII)-like (TCEAL) gene family. Members of this family contain TFA domains and may function as nuclear phosphoproteins that modulate transcription in a promoter context-dependent manner. Multiple family members are located on the X chromosome. Alternative splicing results in multiple transcript variants encoding a single isoform. [provided by RefSeq, Jul 2008] (NCBI Entrez Gene Database, 85012)
